Organism: Homo sapiens
Source: Enrichr library L1000 Kinase and GPCR Perturbations
Set type: genes differentially expressed after knockdown, knockout, mutation or overexpression of the named gene
Resource: https://clue.io/

Up-regulated or higher (300):
AANAT, ADRB2, AGRN, AKT2, AMDHD2, ANKRD40CL, APOL5, ARHGAP35, ARHGEF4, ASCL3, ASIC3, ATP10B, AVPR1A, B3GALT5, B9D2, BAG6, BMP10, BRSK2, CABP2, CACFD1, CALCRL, CANT1, CARF, CASP9, CATSPERZ,
CCDC93, CCPG1, CD40LG, CDK5RAP2, CELSR1, CFDP1, CHAT, CLDN3, CLSPN, CMA1, CMKLR2, CNNM2, COA4, COL9A1, COPS4, CPSF1, CRTC1, CRYAB, CTAGE11P, CXXC4, DAXX, DBT, DCAF13, DEFA5, DERL2,
DGCR6L, DHX34, DLX4, DMPK, DNAH7, DNAH9, DNAJC17, DRC4, DSG3, DUS2, ECEL1, ECSIT, EEF1A1, EFNA2, EIF3L, EIF3M, EIF4G1, ELOA2, EPB41, EPB41L4A-DT, ERC2-IT1, ERGIC3, ESR2, ESRRB, ETV3,
EXTL1, FABP2, FABP7, FAM215A, FBXL8, FCER1A, FCRL2, FETUB, FIG4, FLJ11292, GALR2, GCNT4, GDAP2, GHSR, GJD2, GLRA2, GOLGB1, GPR135, GPR22, GPR37L1, GPR4, GPX5, GRID2, GRIN1, GRK5,
H1-1, H4C1, HCG4B, HHLA2, HNF4G, HOXB5, HOXB8, HOXD12, HOXD9, HSP90AB1, HSPD1, HTR4, IGHA1, IL26, IL37, IL4, INPP4A, INTS1, IQCK, JPH3, KANK1, KANK3, KCNG1, KCNH1, KCNK13,
KCNQ2, KDM5C, KHDC4, KHDRBS2, KLF12, KLHL28, KRI1, LATS1, LILRA5, LILRB5, LINC00472, LIPE, LOC220077, LOC257152, LOC400084, LOC440792, LPAL2, LRRFIP1, LUC7L, LYPLA2P1, MAU2, MBOAT7, MC3R, MCCC2, MED25,
MIP, MLLT1, MMP17, MOS, MRPL40, MTHFR, MVK, MYH15, NARF, NBR2, NDUFB5, NMUR1, NOVA2, NR1H2, NR2C2, NR2E3, NRSN2, OPN1SW, OPRK1, OR10H2, OR2F2, OTC, P2RX2, P2RX3, PCDH11Y,
PCDHA2, PDE3A, PDYN, PEF1, PIAS4, PIN4, PITPNM3, PLEKHA8P1, PLXNA2, PLXNB1, POLR3E, POU6F2, PP14571, PPARA, PPIA, PPP1R10, PPP1R37, PPP2R5A, PPP3CC, PPP6R2, PYGO1, QSOX1, QTGAL, RAB40A, RACK1,
RANGAP1, RAPGEF1, RASA3, RBPJL, RENBP, RFX1, RFX3, RGL2, RGS11, RNF17, RPL23A, RPL41, RPLP0, RPP38, RPP40, RPS18, RPS24, RS1, RUFY3, SASH1, SCRG1, SCRT1, SDAD1, SEL1L3, SEMA3D,
SENP7, SFI1, SIRPG, SIX2, SLC12A1, SLC25A4, SLC4A5, SLC52A1, SLCO2A1, SMAD2, SMG6, SMG7-AS1, SNRK, SNRNP70, SOX18, SP140, SP140L, SPAG11A, SPATA1, SPEG, SPP1, SPSB1, SRY, ST6GAL1, ST8SIA2,
ST8SIA5, STEAP1B, STXBP5L, SUPT5H, SYNGR4, TBC1D12, TCP10L3, TEX13A, TEX28, THBS3, TMEM177, TMEM259, TMEM87A, TNFRSF17, TNP2, TNRC6B, TPH1, TRAPPC9, TRBV10-2, TREH, TRIM3, TRPC2, TRPV5, TSC22D3, TSPAN1,
TSSK1B, TSSK2, UBE3B, UBTF, UFC1, UGGT2, USP21, USP22, USP29, VAV3, VGLL3, WDR46, WDR73, WIZ, XAB2, ZBTB17, ZNF224, ZNF407, ZNF516, ZNF518A, ZNF549, ZNF571, ZNF589, ZNF787, ZXDC

Down-regulated or lower (300):
ACIN1, ACOT8, ACTN2, ADAM12, ADAP1, ADORA1, ADRB3, AKAP11, ANAPC5, ANKRD26, APC2, APOBEC2, ARF6, ARPC1A, ARPC4, ASB1, ASIC2, ASTE1, ATF7IP2, ATP5MC1, AURKC, B4GALT1, B4GALT2, BACE2, BAG5,
BAZ2A, BCAS1, BCL7C, BIN1, BMPR1A, BNIP1, BPY2, BTN2A3P, BTN3A2, BTNL2, C1orf21, CA14, CABP5, CACTIN, CALR, CAPN7, CCL13, CCNT1, CD80, CDC25A, CDC42, CDK4, CEBPE, CEPT1, CERS2,
CFAP70, CHI3L2, CHRNA2, CHRNB2, CHST7, CLASP1, CLDN14, CNTNAP3B, COMMD4, CPNE3, CRYBG2, CSN2, CSRNP2, CST8, CUEDC2, CYB561D2, CYP19A1, CYP2R1, CYP4F12, DERA, DIAPH1, DIDO1, DKC1, DMD, DNAH3,
DNAJA4, DNASE1L2, DONSON, DPF3, DSPP, DUSP13B, EFCAB14, EGFR, EIF2B1, EIF4B, ENO3, ENOSF1, ENSA, ERMP1, ERP44, ETV4, EXOG, F2RL3, FAM66D, FER, FGF17, FLNB, FZR1, GATA2, GATA3,
GCFC2, GJB4, GNG10, GP1BA, GPR107, GSK3A, GTF2H1, HECW1, HNRNPC, HSP90B1, HTR5A, IDH1, IFNG, IFRD2, IGFBP6, ILK, INSIG1, IRF2BP1, IRS4, ITGB5, KCMF1, KCNA2, KCNC2, KCNJ14, KCNK7,
KIAA1614, KIR2DL1, KLHL20, KLHL29, KPNA3, KSR1, LAGE3, LANCL1, LAX1, LBR, LCAT, LIMD1, LIPC, LMTK1, LOC100507009, LOC441601, LOC730227, LPAR2, LRCH1, LRRC20, MACROH2A1, MADCAM1, MALT1, MAP3K9, MDH2,
MEFV, MEG3, METAP1, MGA, MIOS, MKRN2, MMD, MORF4L1, MYCBP2, MYL6, MYL7, NAAA, NADSYN1, NASP, NDUFB11, NECTIN2, NEUROD6, NFKBIA, NFKBIB, NKG7, NKX6-1, NOS1, NPIPB3, NPPA, NPTXR,
NR2C1, NSD3, NUP205, ODF1, OGFRL1, OGG1, OLAH, OR7A17, OR7E24, OSMR, PAICS, PAIP2B, PAK5, PAK6, PAQR3, PCMT1, PCNA, PCSK6, PDCD1, PDS5B, PER2, PFKFB2, PHF2, PHLDB1, PIGN,
PIGO, PIN1P1, PLCB2, PLS1, PNPO, POLR2B, POU6F1, PPIH, PPP1R8, PRKACG, PROS1, PRRC2B, PRUNE1, PTGDR, PTTG3P, RAB4A, RBM15B, RBM25, RBMS3, RERGL, RFK, RHOA, RIMS3, RNASE4, RNF10,
RNF141, RNF216, RNF220, RPIA, RPL21, RPLP1, RPN1, RPS10, RPS13, RPS29, RRN3P1, RRP8, RSRC2, RTEL1, SAP18, SCAND2P, SCML2, SCN5A, SECISBP2L, SESN1, SH3GL3, SHANK2, SHBG, SIGLEC6, SKIC8,
SKP2, SLC11A2, SLC1A7, SLC22A14, SLC3A2, SLC5A4, SLURP1, SMYD5, SORBS2, SPATA2, SPEN, SPN, SQSTM1, SRRM1, SRSF9, SSNA1, STAT2, STAT6, STMN1, STYXL1, SUN1, TADA2A, TBC1D8B, TCL6, TCTN3,
TIA1, TIMELESS, TIPIN, TLR4, TMEM260, TMEM50A, TMPRSS11E, TNP1, TNR, TOR1AIP1, TRGV5, TRIP6, TSPY1, UBASH3A, UFM1, UPK3A, VAPB, WDR4, WDR62, YTHDF1, ZFR2, ZNF107, ZNF189, ZNF22, ZSWIM1

Gene list: TRPM5 knockdown 96h MCF7
